Organism: Homo sapiens
Source: ChEA3 benchmark signatures
Content: genes that go down after a single transcription factor is knocked out, knocked down or overexpressed (GEO study)

Genes (554):
CHMP2A, ARHGDIA, MTRNR2L1, HOOK2, BANF1, STEAP2, GTF2H2, COX4I1, PRRC2A, PTPRA, NME2, ALDOA, RPL38, HNRNPH1, TNFRSF10D, HSPB1, RPL22, DEGS1, MYO1E, SLC22A5, GATA2, PSMB4, NACA, SLC43A1, RPLP1,
SLC45A3, RPS27, POLR2E, SORD2P, EIF6, ACLY, RPS19, PRAC1, NR1D1, MARCKSL1, CCT4, HMGN2, RCN1, STEAP1, MTRNR2L8, RPL13A, CD9, RSL24D1, ATP5F1A, EEF1A1, MT-ND5, GANAB, RPL12, RBM39, PPIB,
RPL32, RPL3P4, CIRBP, ATP5PO, EIF4B, CALR, P4HA1, RNPS1, ELOVL5, U2AF2, RPLP2, PTMS, EIF3B, PIEZO1, BNIP3, MLF2, IPO7, YWHAG, MT-ND6, EEF1A2, RPS15, ACADVL, SQSTM1, SYNGR2, RPL10A,
COQ8A, HNRNPC, TMEM132A, NOLC1, CDKN1B, MT-ND1, YBX3, DUSP4, RBBP4, RPL34, NUDT4, COX6A1, RPL9P8, RPL37, ATP5MC2, LRRC75A, ST13, TSC22D3, NRP1, RPSA, HNRNPA0, PITPNA, FBXL17, NEK9, TUBA1B,
IARS2, PFKP, H3-3A, GNB2, EEF1D, MT-ND2, RPS14, YWHAE, BSG, SHMT2, RPL7A, FOXA1, APLP2, ATP5F1D, NCOR2, MAZ, AARS1, RPS6, MT-ND4L, CCND1, HOXB13, EIF2S3, TMEM141, DDX5, CBS,
DUS1L, NPDC1, ILF3, STC2, ATP5MG, ARFGEF3, DARS1, REPIN1, RPL39, AHCY, RNF114, CELF1, IFRD1, SLC44A4, TRMT112, ERGIC3, CSDE1, PPP1R10, GNAS, RPL28, RPL36, EIF3L, PCBP2, RPL35A, CD63,
UBE2D3, SLC25A39, GLO1, PUM1, MRFAP1, UQCRQ, MIDN, WSB1, EIF3E, GGA1, CPNE7, NHSL3, PCBP1, HNRNPA1, POLD2, NKX3-1, NUPR1, RPL26, PFDN5, RPL9, MT-CYB, DSP, ARF5, GOLM1, RPL4,
NDUFV1, S100A9, KRT18, RPL35, MT-CO3, RPS4X, BCAP31, DVL1, ABCA2, PGAM4, SFPQ, SLC6A8, ENO1, LSM14A, GUK1, AP3D1, ACTN4, KRT8, RPS3A, RPS5, USP22, TLE5, GNB1, PTPRF, ACY1,
PRRC2B, RNF10, RPL23, PRPF19, DHRS7, BTBD2, RPL7, TMEFF2, EIF4H, KDM6B, EIF5A, PDIA3, COX6C, HMG20B, UQCRB, RPL18, ANKHD1, MIMS2, PKM, BTN3A3, GPX4, ZMIZ1, JUN, MKNK2, GOLGA2P7,
ACTB, RPL15, RAD23B, MLLT6, COPE, CALM2, H1-0, CHCHD2, SLC3A2, MT-CO2, CFL1, LGALS8, MYO6, UPF1, PFKL, BHLHE40, RPS4Y1, AMD1, PTOV1, NR1D2, COMT, GRK2, UBE2S, OXCT1, NAMPT,
RASSF3, IRF2BPL, SET, PARK7, RPL18A, CMPK1, RPL29, RPS2, RPS28, SREBF1, PLXNB2, MT-ND3, CERS2, RPL5, HDGF, TNFRSF19, YBX1, MYC, WDR45B, COX8A, KLK2, SLC50A1, HMGB2, RPL23A, RPS8,
COL6A1, DPP7, MTRNR2L6, SRRM2, DDX39B, PAK4, ELAVL1, FLNA, RPS9, ECH1, DDX17, PPIA, CD81, POLR1D, SOX4, RPS3, POMGNT1, PODXL2, HNRNPF, RDH11, SDC2, SESN3, SERF2, RNF187, PLEKHB1,
TRIM68, BAG6, TNPO2, ECPAS, RPL27A, HINT1, ATP5F1B, ARL6IP1, EEF1B2, MYL6, PCF11, RPS24, LIMCH1, TBX3, NDUFA13, GAPDH, SNRPB, RBMX, RPS29, HNRNPL, FTH1, RAD23A, NFIX, CBX4, RPS20,
MT-ATP6, TMEM259, RPS16, SF3B2, RPL17, ATF4, PTTG1, PLOD1, PRDX5, RPS21, PRKACB, PABPC1, EFNA1, SERBP1, PYCR1, SERINC5, DDX39A, HLA-C, ACTG1, EIF3H, GRINA, CDKN1A, MT-ND4, SLC25A6, CLSTN1,
VEGFA, EFNA5, EIF3F, OAZ1, H3-3B, CYC1, ACO2, RACK1, PGK1, PHB2, RPLP0, ANKH, HES6, ETV1, CCT7, UBA52, HNRNPK, RPL3, BRD2, DDIT4, XPOT, CCDC57, ALKBH5, PRDX2, TOMM7,
FTL, CCNI, KLKB1, UQCRH, EIF3I, RPS27A, CNBP, PA2G4, ERGIC1, HPN, COL4A5, NPM1, MTATP6P1, SPINT2, EIF4A2, RPL6, CTBP1, TAGLN2, EGFR, AP1S1, PSMD8, KLK4, ATN1, FUS, TRPM8,
FAU, FOLH1, AIDA, CSNK1E, H1-10, FKBP8, IRAK1, TXNIP, RPL14, RPL37A, FADS2, UAP1, MME, SARAF, FKBP10, P4HB, RPL36AL, JUND, KIAA2013, RPS25, RPL31, SHISA5, BTG1, RPL41, ATP5ME,
TUBA1C, CDK19, PPP2R1A, TNFRSF10B, STOML2, SNU13, RPL21, CLDN4, RPS23, JUP, RSL1D1, VDAC1, PRKCD, HNRNPU, FLNB, SORD, PDPK1, SREBF2, PKD1, GDF15, MDH2, CENPN, CCNG1, ATP1A1, ADAM15,
COX7C, SRSF5, RPS18, NUMA1, FAM162A, RPL30, TPT1, SLC25A37, HLTF, UBC, CCNG2, RAB7A, EIF3G, UBB, EEF2, NCAM2, LONP1, PTMA, CLDN7, PEBP1, SLC9D1, NUCLEOLIN, RPS17, GNL3, SNAP47,
ABHD2, RPS13, RPL11, TUBB4B, SUN2, NAP1L1, ENDOD1, WBP2, ABCC4, CKB, LAMC1, PFN1, CTTN, MT-CO1, TMED10, GPAA1, RPL27, MBD3, MCCC2, FLOT1, NBEAL1, COX6B1, SCAMP4, AKAP8L, SPON2,
RPS10, HSPA1B, RAD21, DCXR, SLC30A4, KAT2A, TUFM, ALDOC, TMEM123, EEF1G, TMPRSS2, ARF1, UQCRC1, GPX1, AP2B1, PTBP1, EIF1, CDC37, TRIM28, TTLL12, RPS26, HSD17B4, HSP90B1, SRSF3, RPS2P5,
RPL19, ANP32B, PABPN1, RPS11, EIF3D, MTRNR2L12, RPL8, ACSL3, MYH9, ADAMTS1, RAB1B, HNRNPH3, TBL1XR1, RPS7, CSNK1D, TOMM20, HEBP2, RPS15A, PPDPF, TPI1, ATXN2L, LDHA, CHD3, PRMT1, MAP4,
MTHFD2, EWSR1, TRGC1, BNIP3L

Experiment: HNF1A OE LNCAP HUMAN GSE85556 RNASEQ DOWN
